K562_NVP-BSK805 2HCl_100nM_24h
Homo sapiens, Harmonizome dataset Sci-Plex Drug Perturbation Signatures

NVP-BSK805 2HCl 100nM perturbation in K562 cell line at 24h timepoint (Sci-Plex)

Set type: drug perturbation
Association: gene-drug perturbation associations by differential expression of gene following drug perturbation
Measurement: gene expression by RNA-seq

Increased expression (500):
STXBP5, ZMYND8, MED13L, HBG1, DDX56, ENO1, ST3GAL3, VMP1, UNK, ZCCHC7, PI4KA, ATXN2, LTBP1, EIF3A, STRBP, BIRC6, GNB1, CENPF, PMEPA1, PTH2R, FOXK2, RPL28, SCMH1, HSP90AA1, KMT2C,
MINDY2, NAP1L4, PDSS2, MUSK, HS2ST1, P4HA1, FANCA, FLNA, HADHA, KNL1, NCAPG2, MICU1, RPS5, CHD4, ACTG1, ADAM10, DIAPH1, LDHA, RRAS2, ZBTB20, HP1BP3, SRRM2, TOP2A, TGFBR3, MARK3,
CWF19L2, SREBF2, RNF24, HEATR1, ZNF609, RSRP1, RPS19, GDNF, AFG1L, DCAKD, DNAJC6, PHACTR4, EIF3I, BMAL2, MYO3B, RCC2, HACD3, RABGAP1L, HUWE1, UBR5, DNAAF9, PTBP2, LMNA, ZNF106, KLHL22,
SEC63, PKP4, ARID1B, IQGAP2, CMC4, CCT3, TMEM131, ORC3, MTOR, PRAME, RPS6KA3, EXOC2, HBE1, LRP12, HADHB, ESYT2, RPL12, KMT2E, E2F3, ILRUN, ZNF496, NSMCE2, TBC1D5, WDR43, TCF12,
DHX9, RPS24, LOC112694756, HDLBP, MTDH, PTPN4, CLASP2, TRIP12, TRPS1, PFKFB4, MIB1, MEF2C, HBA1, CDK19, MMAB, USP47, PDLIM5, CHD7, RPS6KC1, MDN1, STXBP1, CEP350, FAM184A, TBC1D23, CLASP1,
EXPH5, AP1B1, KMT2A, PDLIM7, MAD1L1, CNOT10, MAP2K1, TMEM164, TJP1, EPRS1, ARHGAP11B, VIRMA, TGFB1, APPBP2, RAP1A, RALY, BRI3BP, ZMIZ1, TAF13, BCL2L13, SRRM1, ANGPT1, EEA1, MLLT10, GLG1,
TPI1, PARD3, MPHOSPH9, EGR1, POLH, SPOP, FBXL18, CAPRIN1, FER, SNX1, PCNT, ARID1A, PAFAH1B1, RHOG, NFE2L2, APLP2, XPR1, TMEM267, ATAD2, ARID3A, ACVR1, KATNIP, P2RX1, CLCN5, RAB22A,
CAPZB, ALDOC, TMOD3, NUP62, H4C8, NDUFB9, SAMD4B, TATDN1, PCGF6, PHF20, MEIOB, PATL1, CELF1, ATM, SNX9, GOLGA2, SPPL2A, ARHGAP5, SLC13A3, BRD4, UQCC1, N4BP2, UNC13D, SKA2, AATF,
NOP53, COMMD1, ABHD2, CSPP1, CRTAC1, ISYNA1, KIF1B, TYW1B, WDR20, WWOX, MFSD12, ITGB3BP, NFIA, MAPK6, DDOST, ECI1, RBM6, DHRS3, MAPK8, MKI67, HBA2, RPL5, GATAD2B, YLPM1, ERP29,
SPIDR, CNKSR3, C2CD3, WDR33, SEPTIN6, DCBLD2, GTF2F1, TBL1X, C6orf89, ARHGAP15, GALK2, COQ4, NR2C2, YIF1B, RTN4, ASCC2, ELP6, MSH3, RPS8, GIGYF2, AP2M1, PUM3, RAD23B, YIPF4, RPL7L1,
WASF2, PUM1, CARNMT1, GATD1, PKN1, PCMT1, CTSD, HSPA8, SCD, SCAF4, WDHD1, HPS5, MKRN1, GMPR, YEATS2, RBSN, TAF4B, PEAK1, OLA1, DHX30, LONP2, RPL34, EIF4G3, ZNF440, SCAP,
ZMYM2, ABO, WDR4, FARS2, MTREX, NUCB1, PITX1, MYH10, RHBDD2, NCKAP5L, VTA1, ATXN2L, CDC7, PIK3C2A, NIPA1, NFXL1, TBL1XR1, UBE2Q2, CAPNS1, JPT1, MARCHF3, CEP57L1, DGKD, RAD18, RAB7A,
SMARCA2, TNFRSF1B, RBBP6, ARLN, RPL7A, YAF2, SUCO, SCFD2, PABPC1, DNAJC1, SCAF8, DNAH14, DPP9, AGPAT4, CCDC18, ITPRIP, KAT6B, ZNF207, CYBRD1, KRTAP11-1, GDI2, PJA2, RBBP5, SOS1, CENPE,
PTPN1, SUGP1, UBA52, VPS52, DLGAP5, UPF1, STAT3, ARTN, PLCB1, CEP162, NIPAL3, SMYD3, GALM, RALGAPA1, PPP2R5A, FAM20B, SPATS2L, TRIM44, COLGALT1, FAM133B, XRRA1, RC3H1, JAK2, MAN1A1, RPS23,
SLC35F5, ST13, TIA1, EMC1, GRAMD1A, UBE2H, EEF2, CSNK1G2, AK8, YWHAE, DOCK8, PDE3B, DHX57, SHPRH, BCL2L1, KIAA1328, DYNC1LI2, CYB561, YWHAB, RANBP2, MYO9B, NSRP1, TSPAN5, DPY19L1, SRP54,
GPAA1, SKIC3, ITCH, ACTN1, PDS5B, PPP1R16B, PPP2R2D, MYEOV, DAPK1, RNF216, ZNF429, CIRSR, TAMM41, PLOD3, ZFYVE9, FRYL, FUBP1, UBP1, AKAP12, SNRPB, RPRD2, SH3D19, CDYL, NELFCD, MELK,
RABL6, RPL29, C1orf159, TUBD1, KIF21A, ZC3H18, KRT19, PPP6R2, HNRNPAB, ZNF451, VWDE, LBR, ITPR1, RPL32, SAR1A, GGCX, XKR3, MFGE8, MTCH2, AKAP11, NCOA1, RPL35A, OPA3, IMMP1L, OXR1,
DROSHA, NT5DC1, NEMF, NAMPT, MBTD1, CYRIB, NT5DC3, JUP, ADAMTSL4, MARCHF7, KDM7A, UNC45A, PRPSAP2, ZNF518B, SIMC1, VPS41, SPTA1, USP1, WDR70, CASP8AP2, RPL13A, ACO2, SMCO4, TTLL10, DNAJC8,
RALGAPB, SLC35B4, CTCF, MCM10, MCU, ZBTB41, LMBRD1, VPS72, KDM4B, AIG1, BLTP2, ATG2A, FLOT1, TTL, ACAP2, SFI1, USP54, HNRNPH1, HIPK2, SIRAL2, CPSF7, FKBP1A, DEPDC5, PITHD1, ZFAND6,
HMMR, IARS1, FXYD5, TUFM, UBE2D2, TACC3, SIRT1, NUP107, FAM178B, RAB33B, ST7L, SAFB, STXBP3, DYRK1A, EHMT1, CPQ, RRBP1, ABCD3, NLK, ZNF100, MORC2, NAA25, C2CD5, ABHD3, TAX1BP1

Decreased expression (500):
RERE, GSE1, ARL15, ARHGAP21, ACTN4, EPB41, SPTBN1, HSP90B1, IGF2BP2, RAPGEF2, PRELID2, VPS13B, TRIM24, MSI2, ZMYM4, CMIP, VIM, ATF7IP2, SRPK2, SOX6, PRKDC, KIF2A, TMEM245, NBAS, LIMS1,
PRKCA, TNRC6B, BAZ2B, UBA2, NUMB, AGAP1, MRPL13, JARID2, RELN, GART, HECTD4, ANK1, MBNL1, BRD10, STAT5B, EXOC4, PDS5A, CCNY, CTBP2, ENOSF1, ABCC5, ANO10, LMBR1, RAB10, TRPC4AP,
STAT5A, PHTF2, SLC38A1, CTNNA1, CRKL, TAC4, NSD3, CLTC, ADGRV1, IMMP2L, PRKCSH, OSBPL3, THRAP3, SENP6, BPTF, HELZ, NCOA3, MON2, PPP1R9B, TTC28, NMU, FAM193A, ASPH, USP34, MAML2,
CCNI, NEBL, STAU1, SPG11, KIAA0319L, USP25, PPM1F, RCOR1, EPS15, ELOF1, PRKCB, EIF4B, SETD5, SERP1, PPM1E, SRBD1, NUP98, ZFPM2, MKLN1, MBOAT7, SEMA3A, NIBAN1, ZEB2, VEZT, RPL30,
ARB2A, YES1, GSK3B, XRCC2, KIF20B, RPS12, ZC3HC1, DCAF10, RNGTT, ETV6, PPA1, DSTYK, BMPR2, VCP, GFOD1, PPP2R5E, MBD5, QKI, CSNK2A2, AHCYL2, FAM168A, TMCC1, SLA2, KIF18B, USP32,
NCOR1, PSME4, PARN, CCDC91, ASAP1, CARD11, FBXO17, EIF4G2, BCAT1, TIAM2, ATAD2B, USP24, SLC30A6, MLXIP, DIDO1, UBE2L3, NPRL3, MED13, SIK3, MAP4, PUS7, STAG2, NUP210, PPP2R5C, WDR26,
NOP58, RAB40C, GIT2, EMC3, SCN9A, NOL9, NUDT3, STK38, TRAK1, POLA1, TNPO1, MOB1B, REPS1, GULP1, TPST2, ATG7, SLC7A11, SLC25A25, EXOC6, BMP2K, CSTPP1, P4HB, ADAMTS3, TIMELESS, XPOT,
GAPVD1, SSH2, SCLT1, GANAB, RPSA, FBXL13, DDX17, VOPP1, GOLGA4, CALU, CFAP251, RPS15, IGF2BP3, TXNRD1, GCN1, COPA, TCF25, NVL, ANAPC10, FAM168B, SARS2, TANGO2, TGOLN2, BTNL9, N4BP2L2,
MTFR1, ADNP, MYO16, CDK12, POLA2, ZDHHC14, FNBP4, RFX7, SSH1, ARHGAP12, ELP4, THADA, HSF1, FBXO42, GTF2E2, PDPR, ARHGAP17, FNDC3B, RRP1B, ZFAND3, MPP2, CD2AP, TLN1, GALNT15, TPM3,
RPL14, EIF2B3, RTN3, PRKAA1, CAB39, CACUL1, VPS13A, ARRB1, TMEM120B, PDIA4, KCNAB2, ATP11A, POLR1B, AKR1C1, MPV17, CEP152, NLN, UCHL5, TAF8, CAVIN1, DPY19L3, PTGES3, ATP5MK, LSM14A, NAP1L1,
ANKS1A, NRDC, PCGF3, VDAC2, AP2B1, RSF1, BICD1, DYM, TEX2, PRRC2A, OCIAD1, GAN, NR6A1, ZCCHC8, CCDC137, CTR9, DNPEP, MAU2, ENSA, MED15, CAMKMT, SMG1, MYB, RNF121, IQCB1,
BIN3, ANK3, IPO7, DNM1L, RBFOX2, ATP13A3, MAPK1, NUP153, GATA2, CDK13, TTC27, ABCB7, RAB11FIP1, DCUN1D4, TRIM27, SEC24A, FBXL20, RPAP2, LNX1, BSG, PIK3CA, WWC2, GGPS1, FKBP14, DENND5A,
IQGAP1, NFAT5, CLIP1, DMD, PIP5K1B, PDCD11, NUP155, CASS4, STXBP4, RCSD1, ATP5F1C, KCNQ5, MED27, LIN28B, DCAF17, RUFY2, HMGN1, ATP2A3, CANX, ZNF804B, YIPF6, GBE1, AGO1, GLUL, BRCA1,
ITFG1, LIMA1, DHX15, POLD1, LDAH, CMTM4, C6orf62, PHAX, UGGT1, SLC39A6, FLNB, WTAP, TFCP2, KIFC3, VARS1, KDELR1, SEPTIN9, DCAF6, FDPS, PSMA5, TRAPPC10, COASY, ZNF280B, APRT, SRGAP2,
YWHAZ, CDC27, SEC24B, ADAM17, DEPDC1B, QRICH1, EDARADD, TM9SF4, GTF2IRD1, ELAVL1, CEP295, SLC23A1, KEL, PPIB, SATB2, PDIA6, TAF2, RPS2, CDC123, GPATCH8, SLC25A33, ZNF611, NCAM2, PIAS1, RPL22,
PHF3, STON2, KRT18, MPZL1, BLTP1, CCM2, FOXN2, SMAP2, OTUD4, NPEPPS, KARS1, MMS22L, NME7, UTP20, STK4, HPS1, RMND1, DMGDH, TAPBP, CASC3, MASTL, NR2F6, SRP72, WDFY3, SNX2,
GMEB1, EXT2, RHOC, NUP188, HSPA4, RHOBTB3, CRADD, GOLM2, MAP1S, PRR16, UBE3D, CATSPERB, DENND1A, PKNOX1, GINM1, POTEF, DCHS2, ZNHIT6, UBE2G2, UQCRC2, GINS1, TRPC1, SERGEF, EGFL7, VEGFB,
SNX5, CENPP, GDE1, BRIP1, ARHGAP18, SPPL3, SUPT3H, ASH2L, DGCR2, AK1, ZFR, WDR1, CMTR1, COX19, ST8SIA6, UVRAG, ZNF592, RFC3, ARHGAP42, CERS2, WAPL, BNIP3L, GFPT1, DGCR8, MDM4,
VAPA, LAS1L, TMEM181, GRID1, FGD6, CD46, DNAJB12, NFYC, BCAT2, CALCOCO2, RHOT1, GK5, H3-3A, NR2F2, BCORL1, ICE2, PTMA, POU2F1, SLC3A2, SZRD1, MAP7, GPCPD1, LRP10, RAB11A, PANK3,
ACLY, LRP6, TFAM, MAP3K14, ATP5MC3, SAMSN1, RBPJ, GIPR, TSLIG1, CYB5R3, RPL27A, NGLY1, YARS2, MDC1, GNB1L, P4HA2, RDX, WIPI2, PLA2G12A, UBE2O, BRIX1, PRPF6, ECHDC1, XRCC6, ABCB8
